FLI1 KD HUMAN GSE27524 CREEDSID GENE 1597 DOWN
Homo sapiens, ChEA3 benchmark signatures

Content: genes that go down after a single transcription factor is knocked out, knocked down or overexpressed (GEO study)

Genes (234):
ABHD3, ABHD6, ADGRG2, ADRB3, APOBEC3B, ARC, ARHGAP11A, ARHGAP19, ASF1B, ASPM, ATAD2, AUNIP, AURKA, AURKB, BCL11B, BDH1, BID, BIRC5, BLM, BMAL2, BORA, BRCA1, BRCA2, BRIP1, BUB1B,
CALCB, CCNA2, CCNB1, CCNB2, CCND1, CCNF, CDC20, CDC25A, CDC45, CDC6, CDCA3, CDCA8, CDH8, CDK1, CDKN3, CDT1, CENPA, CENPE, CENPF, CENPI, CENPM, CENPN, CENPU, CEP55, CEP72,
CHAF1A, CHAF1B, CHEK1, CHEK2, CHRNA5, CIT, CKS1B, CLDN1, CNTNAP2, COQ3, CPB2, CSPG5, CUTC, DAB1, DARS2, DCLRE1A, DCLRE1B, DCTPP1, DDX11, DEPDC1, DKK2, DLEU2L, DLG2, DLGAP5, DNA2,
DTL, DTYMK, E2F1, E2F8, ECT2, EEF1E1, ENO2, ERCC6L, ERI2, ESPL1, EXO1, EXOSC9, FANCI, FLI1, FOXM1, GFRA2, GINS1, GINS2, GINS3, GINS4, GNA14, GTSE1, GYG2, HELLS, HJURP,
HMMR, HOOK1, IMPA2, KIF11, KIF14, KIF15, KIF18A, KIF18B, KIF20A, KIF20B, KIF22, KIF23, KIF2C, KIF4A, KIFC1, KNTC1, LIG1, LMNB1, MAD2L1, MCM10, MCM2, MCM4, MCM5, MCM7, MELK,
MKI67, MNS1, MYBL2, NCAPD2, NCAPG, NCAPG2, NCAPH, NCKAP1L, NDC1, NDC80, NEIL3, NEK2, NEMP1, NPY, NPY1R, NPY5R, NR0B1, NSD2, NTHL1, NUDT1, NUDT15, NUP155, NUSAP1, OIP5, ORC1,
ORC6, PADI2, PARPBP, PASK, PBK, PCDH8, PCLAF, PDSS1, PIMREG, PKMYT1, PKP1, PLK1, PLK4, PLS1, POLA1, POLA2, POLE, POLE2, POLQ, POLR3K, POP1, POU1F1, PPCDC, PPP1R1A, PRC1,
PRIM1, PRKCB, PSMC3IP, PSRC1, PTTG1, PUS1, RAD51AP1, RAD54L, RBL1, RECQL4, RFC3, RFC4, RFC5, RHOH, RNASEH2A, RNFT2, RRM1, RRM2, RUBCNL, SHCBP1, SKA1, SKP2, SLC29A1, SLC29A2, SLC5A6,
SLCO5A1, SMC2, SORD, SPA17, SPAG5, SPC25, STEAP1, STIL, SUV39H2, TACC3, TAF5, TBC1D31, TEAD4, TIPIN, TK1, TMSB15A, TOP2A, TPX2, TRIP13, TROAP, TSPAN8, TTK, TTLL12, UBE2C, UCP2,
UTS2, VRK1, WDHD1, WDR76, XAGE1B, XPO4, ZBTB16, ZNF239, ZWINT
